# CPC013 SKB 24H-BRD-K63068307-10.0

Organism: Homo sapiens
Source: Enrichr library LINCS L1000 Chem Pert
Set type: genes differentially expressed after treatment with a drug or compound
Resource: https://clue.io/

Up-regulated or higher (35):
- ADIPOR2 (adiponectin receptor 2)
- AGTPBP1 (ATP/GTP binding carboxypeptidase 1)
- AOX1 (aldehyde oxidase 1)
- ARHGAP19 (Rho GTPase activating protein 19)
- ASCC3 (activating signal cointegrator 1 complex subunit 3)
- ATP13A1 (ATPase 13A1)
- BHLHE40 (basic helix-loop-helix family member e40)
- CASP6 (caspase 6)
- COL1A1 (collagen type I alpha 1 chain)
- COMT (catechol-O-methyltransferase)
- CRISP1 (cysteine rich secretory protein 1)
- CRLF1 (cytokine receptor like factor 1)
- DNAJA2 (DnaJ heat shock protein family (Hsp40) member A2)
- DPT (dermatopontin)
- FOXO4 (forkhead box O4)
- GLO1 (glyoxalase I)
- HCCS (holocytochrome c synthase)
- IL27RA (interleukin 27 receptor subunit alpha)
- INPP5D (inositol polyphosphate-5-phosphatase D)
- LDB1 (LIM domain binding 1)
- LOC100134713
- MAP2K2 (mitogen-activated protein kinase kinase 2)
- MEIS3P1 (Meis homeobox 3 pseudogene 1)
- MMP1 (matrix metallopeptidase 1)
- MT1G (metallothionein 1G)
- MTCL1 (microtubule crosslinking factor 1)
- MTMR7 (myotubularin related protein 7)
- NBR1 (NBR1 autophagy cargo receptor)
- NCR3 (natural cytotoxicity triggering receptor 3)
- NR0B1 (nuclear receptor subfamily 0 group B member 1)
- PGM1 (phosphoglucomutase 1)
- PKLR (pyruvate kinase L/R)
- PLP2 (proteolipid protein 2)
- TRIM13 (tripartite motif containing 13)
- ZSCAN32 (zinc finger and SCAN domain containing 32)

Down-regulated or lower (50):
- AAGAB (alpha and gamma adaptin binding protein)
- AP3D1 (adaptor related protein complex 3 subunit delta 1)
- APBB2 (amyloid beta precursor protein binding family B member 2)
- ATP8B2 (ATPase phospholipid transporting 8B2)
- AURKA (aurora kinase A)
- BCLAF1 (BCL2 associated transcription factor 1)
- BTD (biotinidase)
- BUB1 (BUB1 mitotic checkpoint serine/threonine kinase)
- C5 (complement C5)
- CALY (calcyon neuron specific vesicular protein)
- CCDC81 (coiled-coil domain containing 81)
- CCHCR1 (coiled-coil alpha-helical rod protein 1)
- CCT5 (chaperonin containing TCP1 subunit 5)
- CDC27 (cell division cycle 27)
- CDH6 (cadherin 6)
- CFLAR (CASP8 and FADD like apoptosis regulator)
- CHMP6 (charged multivesicular body protein 6)
- CIB2 (calcium and integrin binding family member 2)
- CIRSR (corepressor of RBPJ and splicing regulator)
- CLDN7 (claudin 7)
- CNOT4 (CCR4-NOT transcription complex subunit 4)
- CSGALNACT2 (chondroitin sulfate N-acetylgalactosaminyltransferase 2)
- DDX49 (DEAD-box helicase 49)
- DMP1 (dentin matrix acidic phosphoprotein 1)
- EIF3M (eukaryotic translation initiation factor 3 subunit M)
- ESRRA (estrogen related receptor alpha)
- FNDC3B (fibronectin type III domain containing 3B)
- GAPDH (glyceraldehyde-3-phosphate dehydrogenase)
- GRID2 (glutamate ionotropic receptor delta type subunit 2)
- HEMK1 (HemK methyltransferase 1, mitochondrial release factors N(5)-glutamine)
- HLA-B (major histocompatibility complex, class I, B)
- IGFBP1 (insulin like growth factor binding protein 1)
- KIFBP (kinesin family binding protein)
- KIR3DL1 (killer cell immunoglobulin like receptor, three Ig domains and long cytoplasmic tail 1)
- KLHL21 (kelch like family member 21)
- KRT12 (keratin 12)
- LAMC3 (laminin subunit gamma 3)
- MCTP1 (multiple C2 and transmembrane domain containing 1)
- NIBAN1 (niban apoptosis regulator 1)
- NOL3 (nucleolar protein 3)
- RBM15B (RNA binding motif protein 15B)
- RNMT (RNA guanine-7 methyltransferase)
- RRP8 (ribosomal RNA processing 8)
- SHC1 (SHC adaptor protein 1)
- SNCA (synuclein alpha)
- SSBP2 (single stranded DNA binding protein 2)
- STIMATE (STIM activating enhancer)
- THAP11 (THAP domain containing 11)
- TPM1 (tropomyosin 1)
- ZNF329 (zinc finger protein 329)
